# CRBN

Organism: Homo sapiens
Source: Harmonizome dataset LINCS L1000 CMAP CRISPR Knockout Consensus Signatures
Set type: gene perturbation
Association: gene-gene associations by differential expression of gene A following perturbation of gene B
Measurement: gene expression by L1000 assay

cereblon. This gene encodes a protein related to the Lon protease protein family. In rodents and other mammals this gene product is found in the cytoplasm localized with a calcium channel membrane protein, and is thought to play a role in brain development. Mutations in this gene are associated with autosomal recessive nonsyndromic mental retardation. Multiple transcript variants encoding different isoforms have been found for this gene. [provided by RefSeq, Mar 2010] (NCBI Entrez Gene Database, 51185)

Increased expression (250):
ZNF395, HSPA1A, S100A9, NRIP1, CHAC1, S100A8, ANPEP, G0S2, IPO13, NT5E, GREM1, ADIRF, ECM1, AREG, LOXL2, ZNF91, UPP1, DYNLL1, AKR1C2, ZIC1, AKR1C3, GADD45A, GPX4, DAXX, ZNF423,
PDLIM4, NPY1R, PLAAT3, SCAND1, STC2, STUB1, SERPINB1, IFI6, AMIGO2, AKR1C1, SNHG32, SERPINB6, RNASE1, ADM, CHN1, TWIST1, FABP4, CD14, IRS1, PHLDA1, SLC38A1, SERPINB8, ANXA4, CARD10, MMP1,
ANKRD11, UROD, CFB, HMGA1, S100A12, PLIN1, USP22, AHNAK2, CLGN, BBX, CSRP2, TSPYL5, CUTA, MET, DNM1L, BTG1, IL1RN, LEPROT, NELFE, TNFAIP6, LGALS3BP, CSNK2B, ELANE, ADIPOQ, KRT14,
COX7A1, CNOT7, FSCN1, PGLS, JMJD6, CPNE1, BAMBI, EIF3G, DNAJB6, CTBP2, LRRFIP1, UCHL1, PFKFB3, BRD2, CLEC3B, PLP2, TECR, CA12, MRPL12, NPR2, SLC2A6, BAG6, CPSF4, METRN, TMBIM1,
GPX7, TRIM8, TIMM22, SDC4, GRB7, GPX1, CRK, HIP1R, HERPUD1, CFD, TXLNA, COL15A1, MAP1LC3B, PPIC, ELF4, SLC7A5, SLC16A4, FPR1, PENK, SPRR3, ARHGAP29, DHRS3, WBP2, ACSL1, MXRA7,
RCAN2, TYMS, BPHL, ZBTB18, TSPO, CCNB2, C5AR1, ACAT2, IFIT3, ZNF512B, GMDS, ZSCAN18, SLC75A1, LYN, TSPAN4, RRAGC, PXN, DXO, BCL2L1, LPAR1, ELOB, XAF1, EVA1B, TPD52L2, AUTS2,
DKK1, SMS, DNMT1, NME4, SERPINF1, MPDZ, WDR45, FGB, C2CD5, RPL39L, SPRY2, ANXA1, PCDH9, MT1M, CHMP6, RFNG, PCOLCE, EPS8, AMOTL2, RHBDF2, MKKS, CST3, CST7, PCNA, HMG20B,
TBC1D31, FOLR2, CBS, MMD, MRPS15, COA3, UAP1, POPDC3, NME3, SFN, GPRC5B, REG1A, PPIB, SEC11A, GSS, ACKR3, PTGER2, SKIC2, CHST15, DAAM2, SPINK2, MT1X, CAST, TPST2, GNA11,
MGLL, RBPMS, SLC2A1, TIMP4, BICC1, ECHDC3, SUPV3L1, ATP13A1, GSDMB, CXCL14, EIF2B3, CHMP2A, KLK11, PSCA, CST4, IGFBP6, IMPDH2, DPP4, ATP5F1D, CD320, TGIF1, NEU1, ARHGEF2, MCOLN1, ARPC4,
PPP1R14B, ATP6V0B, EMP3, KRAS, MCAM, TSPAN3, PCOLCE2, CD248, FRMD4B, DYNLT1, DDIT3, SYNM, MAF, TM4SF4, CD209, MNAT1, ASAP2, VARS1, MBL2, PSMF1, PCK1, HSF1, ITGAM, SPON2, TENT5C

Decreased expression (249):
HLA-DQA1 FABP7 CXADR CADM1 PADI2 TCTA TGM2 ALDH3B2 CRIP1 ANOS1 ARHGDIB SCNN1A AQP3 CES1 REEP1 NUSAP1 FRY XIC PON3 SIRT3 SPTSSA DHRS2 OLFM1 EXT1 HLA-DPA1
CXCR4 DMD CHI3L2 SNX10 RUBCNL EIF4G1 SORD FXYD6 EPCAM KRT1 RAB25 FBLN5 TMEM158 SPON1 VIPR1 CALML5 RAB2A SOCS2 NFATC3 SELL CST6 PDZK1IP1 SUB1 GSTA4 PEG3
HMGCS1 GCH1 NPR3 CHI3L1 IL32 MAOA DPYSL3 RRM2 VAPB MEN1 LORICRIN ARHGEF3 AKR1B1 PAFAH1B1 MSX1 DUOX1 NEBL COL4A2 CORO1A COL9A3 GAB2 ARHGAP44 PCSK1 GNAO1 IFI16
SOSTDC1 MAOB SMCO4 OXCT1 ID4 BCL11B LEF1 HAL RAB11FIP1 FGFR3 CREG1 TNFAIP3 TMSB15A DHCR24 FOCAD CPVL AKAP11 SRSF1 H2AZ2 LAMP3 CD2 ID3 IL27RA AHCYL2 ORC1
SYNE2 CHEK1 ASF1A PTPN22 NCAM1 SHTN1 ADGRE5 LCK DICER1 CCDC86 SERPINB9 NKX2-1 GLB1L2 ADGRE1 SLC39A8 GBP1 SLC22A4 LMO3 DSG1 RAB20 CDH1 ANXA6 ASCL1 SUSD4 SRSF6
PODXL NDFIP1 STK38L CLU EPAS1 BCLAF1 TRIM36 ZBTB1 DENND2D NUDT4 TNS1 PKIA TP53BP1 HLA-DRA GRHL2 AKAP12 ZDHHC6 WDR7 ARMCX2 SLC26A3 MB WFDC1 SFTPC MAPK13 TRA2A
PTPRN2 SEMA4D KRT7 FOLR1 HHEX CHCHD7 ZNF107 TIA1 PGC DHCR7 GNA14 SEPTIN10 GUCY2C BTG3 WNT4 COL4A5 FMO5 ALCAM NEK7 FHOD3 HLA-B GBP2 EIF5A APOBEC3B CTSC
GOLPH3 SYBU CLDN8 TACSTD2 SPINT2 ACAD8 PRKACB TADA2A PPP1CB PTCH1 CAMK2N1 SELENOP MPPED2 LAPTM5 EDN1 TNNC1 C1orf115 CCNE2 ANP32E RIPOR2 GALNT6 GLS UBE2N SRD5A1 KRT2
CHP2 DENND2B CSGALNACT1 TAGLN DACH1 SORBS2 EXPH5 C1QA CHKB AZIN1 PAK1 SPARCL1 PNOC DSTN CLCA1 TAGLN2 H1-0 ME2 PPP2R1B SFTPD PBX3 COL4A6 DMBT1 ITPRID2 COL4A3
LDB2 HSD17B6 NEAT1 A2M C1S SH3YL1 TIGAR CLMN IFITM1 BAX CASP10 LRRC32 CNOT8 MMP7 SCGB1A1 CGRRF1 ACOX2 ZBED5 PRUNE2 MTMR6 CD3D NELL2 MAP3K1 LRP2

Link: https://ncbi.nlm.nih.gov/gene/51185
